Osimertinib (mesylate)_C-33 A
Homo sapiens, Harmonizome dataset Tahoe Therapeutics Tahoe 100M Perturbation Atlas

Osimertinib (mesylate) perturbation in C-33 A cell line (Tahoe Therapeutics)

Set type: drug perturbation
Association: gene-drug perturbation associations by differential expression of gene following drug perturbation
Measurement: gene expression by RNA-seq

Increased expression (100):
- COL5A2 (collagen type V alpha 2 chain)
- ADGRG6 (adhesion G protein-coupled receptor G6)
- RAD51B (RAD51 paralog B)
- GBE1 (1,4-alpha-glucan branching enzyme 1)
- TOX (thymocyte selection associated high mobility group box)
- SOX5 (SRY-box transcription factor 5)
- LRBA (LPS responsive beige-like anchor protein)
- USP9X (ubiquitin specific peptidase 9 X-linked)
- EEF2 (eukaryotic translation elongation factor 2)
- UBR5 (ubiquitin protein ligase E3 component n-recognin 5)
- SEMA3D (semaphorin 3D)
- CABIN1 (calcineurin binding protein 1)
- ZNF638 (zinc finger protein 638)
- VCL (vinculin)
- SRRM2 (serine/arginine repetitive matrix 2)
- RBPJ (recombination signal binding protein for immunoglobulin kappa J region)
- ATRN (attractin)
- KDM6A (lysine demethylase 6A)
- KMT2C (lysine methyltransferase 2C)
- HNRNPR (heterogeneous nuclear ribonucleoprotein R)
- TOP2A (DNA topoisomerase II alpha)
- SNCA (synuclein alpha)
- NUP58 (nucleoporin 58)
- GRID2 (glutamate ionotropic receptor delta type subunit 2)
- CENPF (centromere protein F)
- RERE (arginine-glutamic acid dipeptide repeats)
- EGLN1 (egl-9 family hypoxia inducible factor 1)
- ZNF608 (zinc finger protein 608)
- GYS1 (glycogen synthase 1)
- PCBP2 (poly(rC) binding protein 2)
- PDK3 (pyruvate dehydrogenase kinase 3)
- CDH18 (cadherin 18)
- SRSF4 (serine and arginine rich splicing factor 4)
- HACE1 (HECT domain and ankyrin repeat containing E3 ubiquitin protein ligase 1)
- KMT2E (lysine methyltransferase 2E (inactive))
- MLLT10 (MLLT10 histone lysine methyltransferase DOT1L cofactor)
- DST (dystonin)
- ANKRD12 (ankyrin repeat domain 12)
- ADAR (adenosine deaminase RNA specific)
- EIF4B (eukaryotic translation initiation factor 4B)
- JMJD1C (jumonji domain containing 1C)
- RPL3 (ribosomal protein L3)
- SET (SET nuclear proto-oncogene)
- SRSF11 (serine and arginine rich splicing factor 11)
- SPAG5 (sperm associated antigen 5)
- BNIP3 (BCL2 interacting protein 3)
- PNN (pinin, desmosome associated protein)
- SSBP2 (single stranded DNA binding protein 2)
- RAPGEF2 (Rap guanine nucleotide exchange factor 2)
- ANKRD36 (ankyrin repeat domain 36)
- NEBL (nebulette)
- PHLPP1 (PH domain and leucine rich repeat protein phosphatase 1)
- NFE2L1 (NFE2 like bZIP transcription factor 1)
- SYNE2 (spectrin repeat containing nuclear envelope protein 2)
- POLR2B (RNA polymerase II subunit B)
- DSCAM (DS cell adhesion molecule)
- SPTBN1 (spectrin beta, non-erythrocytic 1)
- TOP2B (DNA topoisomerase II beta)
- HNRNPUL2 (heterogeneous nuclear ribonucleoprotein U like 2)
- DIDO1 (death inducer-obliterator 1)
- PTCH1 (patched 1)
- SP3 (Sp3 transcription factor)
- NGLY1 (N-glycanase 1)
- ECPAS (Ecm29 proteasome adaptor and scaffold)
- ZNF292 (zinc finger protein 292)
- BNIP3L (BCL2 interacting protein 3 like)
- EIF2AK2 (eukaryotic translation initiation factor 2 alpha kinase 2)
- FMNL2 (formin like 2)
- CTNNA2 (catenin alpha 2)
- FXR1 (FMR1 autosomal homolog 1)
- CDK5RAP2 (CDK5 regulatory subunit associated protein 2)
- SLIT2 (slit guidance ligand 2)
- CEP192 (centrosomal protein 192)
- SMG1 (SMG1 nonsense mediated mRNA decay associated PI3K related kinase)
- MARCHF7 (membrane associated ring-CH-type finger 7)
- SRRM1 (serine and arginine repetitive matrix 1)
- FLNA (filamin A)
- BTAF1 (B-TFIID TATA-box binding protein associated factor 1)
- INSIG2 (insulin induced gene 2)
- SLF1 (SMC5/6 complex localization factor 1)
- GIGYF2 (GRB10 interacting GYF protein 2)
- KDM1A (lysine demethylase 1A)
- CKAP5 (cytoskeleton associated protein 5)
- EEF1A1 (eukaryotic translation elongation factor 1 alpha 1)
- PIAS2 (protein inhibitor of activated STAT 2)
- ZFP36L1 (ZFP36 like 1 zinc finger CCCH-type)
- HILPDA (hypoxia inducible lipid droplet associated)
- SNX3 (sorting nexin 3)
- HELZ (helicase with zinc finger)
- CAMTA1 (calmodulin binding transcription activator 1)
- CCSAP (centriole, cilia and spindle associated protein)
- ALKBH5 (alkB homolog 5, RNA demethylase)
- CTNND1 (catenin delta 1)
- KIF5B (kinesin family member 5B)
- NPM1 (nucleophosmin 1)
- TMF1 (TATA element modulatory factor 1)
- SREBF1 (sterol regulatory element binding transcription factor 1)
- PDS5A (PDS5 cohesin associated factor A)
- CASC3 (CASC3 exon junction complex subunit)
- RPS18 (ribosomal protein S18)

Decreased expression (100):
- GAPDH (glyceraldehyde-3-phosphate dehydrogenase)
- SCD (stearoyl-CoA desaturase)
- ACTG1 (actin gamma 1)
- RPS6 (ribosomal protein S6)
- PTMA (prothymosin alpha)
- GNAS (GNAS complex locus)
- RPLP1 (ribosomal protein lateral stalk subunit P1)
- TMSB10 (thymosin beta 10)
- RPS8 (ribosomal protein S8)
- PABPC1 (poly(A) binding protein cytoplasmic 1)
- ERO1A (endoplasmic reticulum oxidoreductase 1 alpha)
- RPL28 (ribosomal protein L28)
- EIF4G3 (eukaryotic translation initiation factor 4 gamma 3)
- RPLP0 (ribosomal protein lateral stalk subunit P0)
- RPL34 (ribosomal protein L34)
- HMGB1 (high mobility group box 1)
- RPS21 (ribosomal protein S21)
- RPS24 (ribosomal protein S24)
- HSP90AA1 (heat shock protein 90 alpha family class A member 1)
- RPS11 (ribosomal protein S11)
- LOC112694756 (uncharaterized LOC112694756)
- RPS19 (ribosomal protein S19)
- ERBB4 (erb-b2 receptor tyrosine kinase 4)
- ZFAND3 (zinc finger AN1-type containing 3)
- HSPA5 (heat shock protein family A (Hsp70) member 5)
- RPL32 (ribosomal protein L32)
- RPL19 (ribosomal protein L19)
- RPL38 (ribosomal protein L38)
- TPT1 (tumor protein, translationally-controlled 1)
- DEK (DEK proto-oncogene)
- TENM3 (teneurin transmembrane protein 3)
- RPL8 (ribosomal protein L8)
- HMGA1 (high mobility group AT-hook 1)
- VDAC1 (voltage dependent anion channel 1)
- RPLP2 (ribosomal protein lateral stalk subunit P2)
- RPS28 (ribosomal protein S28)
- EGR1 (early growth response 1)
- RPS25 (ribosomal protein S25)
- RPL11 (ribosomal protein L11)
- NF1 (neurofibromin 1)
- RPS29 (ribosomal protein S29)
- ANKRD17 (ankyrin repeat domain 17)
- TRIO (trio Rho guanine nucleotide exchange factor)
- CELF2 (CUGBP Elav-like family member 2)
- EIF4A1 (eukaryotic translation initiation factor 4A1)
- MYL12A (myosin light chain 12A)
- IARS1 (isoleucyl-tRNA synthetase 1)
- GNB1 (G protein subunit beta 1)
- RPS15 (ribosomal protein S15)
- RPS5 (ribosomal protein S5)
- RPS13 (ribosomal protein S13)
- TAF1D (TATA-box binding protein associated factor, RNA polymerase I subunit D)
- CRK (CRK proto-oncogene, adaptor protein)
- BACH2 (BACH transcriptional regulator 2)
- HSP90B1 (heat shock protein 90 beta family member 1)
- FUS (FUS DNA/RNA binding protein)
- RPL37A (ribosomal protein L37a)
- CADM2 (cell adhesion molecule 2)
- DNAH14 (dynein axonemal heavy chain 14)
- ADNP (activity dependent neuroprotector homeobox)
- RPS27A (ribosomal protein S27a)
- RPL23 (ribosomal protein L23)
- RPL36A (ribosomal protein L36a)
- RPL27A (ribosomal protein L27a)
- S100A9 (S100 calcium binding protein A9)
- PRKDC (protein kinase, DNA-activated, catalytic subunit)
- RPL31 (ribosomal protein L31)
- CCNI (cyclin I)
- PFN1 (profilin 1)
- FNDC3B (fibronectin type III domain containing 3B)
- SERBP1 (SERPINE1 mRNA binding protein 1)
- BMPR2 (bone morphogenetic protein receptor type 2)
- NAP1L1 (nucleosome assembly protein 1 like 1)
- NFAT5 (nuclear factor of activated T cells 5)
- ID3 (inhibitor of DNA binding 3)
- CAVIN1 (caveolae associated protein 1)
- MYL12B (myosin light chain 12B)
- HSPD1 (heat shock protein family D (Hsp60) member 1)
- RPS20 (ribosomal protein S20)
- BPTF (bromodomain PHD finger transcription factor)
- S100A10 (S100 calcium binding protein A10)
- TXNRD1 (thioredoxin reductase 1)
- IGF2BP3 (insulin like growth factor 2 mRNA binding protein 3)
- NUCKS1 (nuclear casein kinase and cyclin dependent kinase substrate 1)
- RPL13A (ribosomal protein L13a)
- RPS16 (ribosomal protein S16)
- RPL36 (ribosomal protein L36)
- NOP58 (NOP58 ribonucleoprotein)
- NFE2L2 (NFE2 like bZIP transcription factor 2)
- KPNB1 (karyopherin subunit beta 1)
- ZNF33A (zinc finger protein 33A)
- RCC1 (regulator of chromosome condensation 1)
- DDX5 (DEAD-box helicase 5)
- RPL7A (ribosomal protein L7a)
- IMMP2L (inner mitochondrial membrane peptidase subunit 2)
- APBB2 (amyloid beta precursor protein binding family B member 2)
- TMEM123 (transmembrane protein 123)
- RPL5 (ribosomal protein L5)
- CDK12 (cyclin dependent kinase 12)
- TPD52 (tumor protein D52)
